Organism: Homo sapiens
Source: Harmonizome dataset CMAP Signatures of Differentially Expressed Genes for Small Molecules
Set type: small molecule perturbation
Association: gene-small molecule associations by differential expression of gene following small molecule perturbation
Measurement: gene expression by microarray

Increased expression (97):
- MYOD1 (myogenic differentiation 1)
- GSK3A (glycogen synthase kinase 3 alpha)
- DUOX1 (dual oxidase 1)
- TGFB2 (transforming growth factor beta 2)
- KLF1 (KLF transcription factor 1)
- TSKS (testis specific serine kinase substrate)
- UPP1 (uridine phosphorylase 1)
- GRM1 (glutamate metabotropic receptor 1)
- ALS2CL (ALS2 C-terminal like)
- LILRP2 (leukocyte immunoglobulin-like receptor pseudogene 2)
- ENTREP1 (endosomal transmembrane epsin interactor 1)
- RORB (RAR related orphan receptor B)
- LAIR1 (leukocyte associated immunoglobulin like receptor 1)
- PRMT8 (protein arginine methyltransferase 8)
- SLC19A3 (solute carrier family 19 member 3)
- PTPRD (protein tyrosine phosphatase receptor type D)
- DNAJB5 (DnaJ heat shock protein family (Hsp40) member B5)
- FLJ11292
- LOC51145
- RPL7 (ribosomal protein L7)
- ZHX3 (zinc fingers and homeoboxes 3)
- ADCK2 (aarF domain containing kinase 2)
- PDE10A (phosphodiesterase 10A)
- ELF4 (E74 like ETS transcription factor 4)
- SGCD (sarcoglycan delta)
- AASS (aminoadipate-semialdehyde synthase)
- AFDN (afadin, adherens junction formation factor)
- SLC6A9 (solute carrier family 6 member 9)
- CA12 (carbonic anhydrase 12)
- PORCN (porcupine O-acyltransferase)
- IGL (immunoglobulin lambda locus)
- PDPN (podoplanin)
- MAN2A2 (mannosidase alpha class 2A member 2)
- CHRNA4 (cholinergic receptor nicotinic alpha 4 subunit)
- MAP2 (microtubule associated protein 2)
- R3HDM1 (R3H domain containing 1)
- VDR (vitamin D receptor)
- GAS7 (growth arrest specific 7)
- CYP3A4 (cytochrome P450 family 3 subfamily A member 4)
- OVOL2 (ovo like zinc finger 2)
- B9D2 (B9 domain containing 2)
- ADRA1A (adrenoceptor alpha 1A)
- URB1 (URB1 ribosome biogenesis factor)
- PGAM2 (phosphoglycerate mutase 2)
- QTGAL (queuosine-tRNA galactosyltransferase)
- GMPR (guanosine monophosphate reductase)
- SSX3 (SSX family member 3)
- PKLR (pyruvate kinase L/R)
- KCNK5 (potassium two pore domain channel subfamily K member 5)
- FAM76A (family with sequence similarity 76 member A)
- PTGDS (prostaglandin D2 synthase)
- ZNF343 (zinc finger protein 343)
- PI4K2A (phosphatidylinositol 4-kinase type 2 alpha)
- SLC7A7 (solute carrier family 7 member 7)
- NPAS2 (neuronal PAS domain protein 2)
- RGS2 (regulator of G protein signaling 2)
- SLC6A8 (solute carrier family 6 member 8)
- ARHGEF15 (Rho guanine nucleotide exchange factor 15)
- GPATCH4 (G-patch domain containing 4 (gene/pseudogene))
- PDE6B (phosphodiesterase 6B)
- KLRB1 (killer cell lectin like receptor B1)
- GGT1 (gamma-glutamyltransferase 1)
- EYA3 (EYA transcriptional coactivator and phosphatase 3)
- MX1 (MX dynamin like GTPase 1)
- ZNF280A (zinc finger protein 280A)
- MTCL2 (microtubule crosslinking factor 2)
- FGFR2 (fibroblast growth factor receptor 2)
- MAPRE3 (microtubule associated protein RP/EB family member 3)
- PRKN (parkin RBR E3 ubiquitin protein ligase)
- NXPE3 (neurexophilin and PC-esterase domain family member 3)
- CRYBG2 (crystallin beta-gamma domain containing 2)
- ZNF442 (zinc finger protein 442)
- CTIF (cap binding complex dependent translation initiation factor)
- NOTCH4 (notch receptor 4)
- SLFN12 (schlafen family member 12)
- TRPC1 (transient receptor potential cation channel subfamily C member 1)
- HIPK2 (homeodomain interacting protein kinase 2)
- ZFP36L1 (ZFP36 like 1 zinc finger CCCH-type)
- COPZ2 (coat protein complex I subunit zeta 2)
- ZNF589 (zinc finger protein 589)
- SOX2 (SRY-box transcription factor 2)
- KIF21B (kinesin family member 21B)
- MDFI (MyoD family inhibitor)
- RPL23AP32 (ribosomal protein L23a pseudogene 32)
- SLC48A1 (solute carrier family 48 member 1)
- LLPH (LLP homolog, long-term synaptic facilitation factor)
- RPS11 (ribosomal protein S11)
- FZD10 (frizzled class receptor 10)
- IGHG1 (immunoglobulin heavy constant gamma 1 (G1m marker))
- ACRV1 (acrosomal vesicle protein 1)
- STATH (statherin)
- MT4 (metallothionein 4)
- CDH11 (cadherin 11)
- SPX (spexin hormone)
- VPS37A (VPS37A subunit of ESCRT-I)
- GPR68 (G protein-coupled receptor 68)
- EDN2 (endothelin 2)

Decreased expression (96):
- HP1BP3 (heterochromatin protein 1 binding protein 3)
- USP19 (ubiquitin specific peptidase 19)
- PAIP2B (poly(A) binding protein interacting protein 2B)
- RNPEPL1 (arginyl aminopeptidase like 1)
- CAPN1 (calpain 1)
- SLC30A1 (solute carrier family 30 member 1)
- MAPKBP1 (mitogen-activated protein kinase binding protein 1)
- LYPD1 (LY6/PLAUR domain containing 1)
- RHPN1-AS1 (RHPN1 antisense RNA 1)
- GALK1 (galactokinase 1)
- TET3 (tet methylcytosine dioxygenase 3)
- RNF141 (ring finger protein 141)
- PCSK7 (proprotein convertase subtilisin/kexin type 7)
- TAF13 (TATA-box binding protein associated factor 13)
- SLC25A40 (solute carrier family 25 member 40)
- CCNL2 (cyclin L2)
- CNGB3 (cyclic nucleotide gated channel subunit beta 3)
- B3GNT2 (UDP-GlcNAc:betaGal beta-1,3-N-acetylglucosaminyltransferase 2)
- EIF5A2 (eukaryotic translation initiation factor 5A2)
- SRD5A3 (steroid 5 alpha-reductase 3)
- HSPA1L (heat shock protein family A (Hsp70) member 1 like)
- CFAP44 (cilia and flagella associated protein 44)
- CHST7 (carbohydrate sulfotransferase 7)
- SEC24B (SEC24 homolog B, COPII component)
- BAHCC1 (BAH domain and coiled-coil containing 1)
- TMA16 (translation machinery associated 16 homolog)
- HOXC10 (homeobox C10)
- LYZ (lysozyme)
- LIG4 (DNA ligase 4)
- SIK1 (salt inducible kinase 1)
- KCTD7 (potassium channel tetramerization domain containing 7)
- AEN (apoptosis enhancing nuclease)
- ZNF552 (zinc finger protein 552)
- ARHGDIG (Rho GDP dissociation inhibitor gamma)
- CBX8 (chromobox 8)
- SGPP1 (sphingosine-1-phosphate phosphatase 1)
- SYCP2 (synaptonemal complex protein 2)
- TFAP4 (transcription factor AP-4)
- ZNF696 (zinc finger protein 696)
- KLF7 (KLF transcription factor 7)
- ZW10 (zw10 kinetochore protein)
- ZNF211 (zinc finger protein 211)
- FLJ11710
- DDX43 (DEAD-box helicase 43)
- TTBK2 (tau tubulin kinase 2)
- SDC3 (syndecan 3)
- MICAL1 (microtubule associated monooxygenase, calponin and LIM domain containing 1)
- GNG4 (G protein subunit gamma 4)
- MPI (mannose phosphate isomerase)
- EMID1 (EMI domain containing 1)
- SHARPIN (SHANK associated RH domain interactor)
- CTNNBIP1 (catenin beta interacting protein 1)
- GBP2 (guanylate binding protein 2)
- ZBTB22 (zinc finger and BTB domain containing 22)
- SLC17A5 (solute carrier family 17 member 5)
- ZNF778 (zinc finger protein 778)
- DNAL4 (dynein axonemal light chain 4)
- SETD1A (SET domain containing 1A, histone lysine methyltransferase)
- DZANK1 (double zinc ribbon and ankyrin repeat domains 1)
- FAAP24 (FA core complex associated protein 24)
- TGFBI (transforming growth factor beta induced)
- CDK20 (cyclin dependent kinase 20)
- BICRA (BRD4 interacting chromatin remodeling complex associated protein)
- TFIP11 (tuftelin interacting protein 11)
- WRN (WRN RecQ like helicase)
- ULBP2 (UL16 binding protein 2)
- FPGT (fucose-1-phosphate guanylyltransferase)
- VPS54 (VPS54 subunit of GARP complex)
- ITGA5 (integrin subunit alpha 5)
- ZNF250 (zinc finger protein 250)
- SLC25A28 (solute carrier family 25 member 28)
- TMEM183A (transmembrane protein 183A)
- MAST3 (microtubule associated serine/threonine kinase 3)
- GLI3 (GLI family zinc finger 3)
- SCD5 (stearoyl-CoA desaturase 5)
- TDRD1 (tudor domain containing 1)
- IGFBP6 (insulin like growth factor binding protein 6)
- EXOC5 (exocyst complex component 5)
- FAAH (fatty acid amide hydrolase)
- CASP3 (caspase 3)
- SCGB2A2 (secretoglobin family 2A member 2)
- DHX38 (DEAH-box helicase 38)
- PIBF1 (progesterone immunomodulatory binding factor 1)
- CNNM1 (cyclin and CBS domain divalent metal cation transport mediator 1)
- RNF170 (ring finger protein 170)
- STAG3L1 (STAG3 cohesin complex component like 1 (pseudogene))
- ARRB1 (arrestin beta 1)
- PARD6B (par-6 family cell polarity regulator beta)
- MTMR12 (myotubularin related protein 12)
- CTDP1 (CTD phosphatase 1)
- MYO1E (myosin IE)
- ABHD17B (abhydrolase domain containing 17B, depalmitoylase)
- SNIP1 (Smad nuclear interacting protein 1)
- C22orf46P (chromosome 22 open reading frame 46, pseudogene)
- RGS17 (regulator of G protein signaling 17)
- EGFL7 (EGF like domain multiple 7)

Set: methyldopa-3234
